Sulfamethoxazole
Homo sapiens, Enrichr library LINCS L1000 Chem Pert Consensus Sigs

Set type: genes differentially expressed after treatment with a drug or compound
Resource: https://maayanlab.cloud/sigcom-lincs/#/Download

Up-regulated or higher (246):
ABCC4, ADAMTS5, ADAT1, ADIPOQ, ADIRF, AIM2, ALCAM, ALPL, ANO1, APEX1, APOE, ARPP19, ASCL1, ASPH, ASRGL1, ATP8B1, AUTS2, BANK1, BCL2A1, BHLHE41, BICC1, BOP1, BST2, BTK, C1R,
C1S, C2CD2, CA12, CA2, CADM1, CASP2, CCL18, CCND1, CCNF, CD40, CD79B, CD81, CDC25B, CDKN2A, CFH, CHI3L1, CHL1, CHRDL1, CLDN10, CLEC11A, CLU, COL6A1, CP, CPA3, CRIP1,
CRK, CST1, CXCL12, CXCL14, CXCL5, CYTL1, DCBLD2, DENND5A, DEPTOR, DIRAS3, DIXDC1, DKC1, DLK1, DNAJA3, DNM1L, DRAM1, DST, DUSP4, DUSP6, E2F2, EIF2S3, EIF5A, ELOVL5, ENO2, ENPP2,
ERAP1, ERGIC2, ETV1, F13A1, FERMT2, FGFR1, GABRP, GAL, GHR, GJA1, GLDC, GLG1, GLI2, GOLGA8A, GPC4, GPI, GPRC5B, GREM1, GSPT2, HEATR1, HERC5, HEY1, HMGA2, HNRNPL, HOXA10,
HP, HSP90B1, HSPA8, ID4, IFIT3, IFT38, IGFBP3, IGFBP5, IMPDH2, INSM1, INTS13, KCNN4, KHDRBS3, KIF3B, LAGE3, LAS1L, LEPR, LITAF, LRIG1, LRRC37A3, LY6E, MACF1, MAP1A, MARCKS, MCTP2,
MDFIC, MEST, MMD, MME, MMP12, MMP7, MNS1, MRTO4, MT1X, MTDH, MTHFD1, MUC5B, NANOG, NBN, NDN, NFIB, NME1, NNMT, NOC3L, NOP56, NPIPB3, NPY1R, NRCAM, PAEP, PAPSS2,
PCDH9, PEBP1, PFKFB3, PGAM1, PHACTR4, PLAAT3, PLAT, PLK1, PLSCR4, PLTP, PMP2, PNMA2, PPA1, PPFIBP1, PRDX4, PRKAR2B, PRKDC, PROM1, PRR11, PTCH1, PTPRZ1, PTX3, PUF60, QKI, RARRES1,
RBBP4, RBP4, RBPMS, RCN1, REXO2, RFWD3, RRS1, RSAD2, RSL1D1, S100A9, SACS, SCG2, SCGB1D2, SCGB2A1, SCGB2A2, SELENOP, SEPHS1, SFRP1, SH2B2, SIGLEC15, SLC14A1, SLC25A37, SLC39A14, SLC39A8, SLC4A4,
SLCO4A1, SOBP, SOD2, SOX9, SPARCL1, SPOCK1, SPON1, SPP1, SRM, SRPRB, SSR3, TACC1, TBL1X, TCF7, TCN1, TFPI, TGFBR3, TIMP4, TMEM100, TMEM164, TNC, TNFRSF11B, TNFSF10, TNS3, TOP2A,
TPBG, TRIB2, TSKU, TSPAN3, TSPAN4, TYMS, TYRP1, UBE2G2, UCHL1, UNG, UTP20, VCAM1, VCAN, WASHC4, WDR3, ZFHX4, ZNF160, ZNF611, ZNF652, ZNF721, ZNF91

Down-regulated or lower (246):
ADGRG6, SPOCK2, EPCAM, SCNN1A, KDM5D, BMP4, RAB15, STK10, CD8A, KRT13, HOPX, OSR2, IL10RA, GALC, JMJD6, CITED2, CDKN1A, DACH1, PMAIP1, NR1D2, HDHD3, POSTN, SLC7A5, HSPB3, PVALB,
CD27, EPB41L4B, CHAC1, FOLR1, IKBKE, AKR1B10, FBP1, CD3D, NANS, GOT1, PLN, NOX4, POMZP3, SUSD4, GNAS, IL32, CYP1A1, SLC17A7, ZFP36, ARHGAP45, NELL2, MPZL2, UCP2, TJP2, SVIL,
VAMP8, SLC38A1, IRF6, ARHGDIB, PDLIM7, IL1A, RXRA, ASNS, CD302, GIMAP4, SPATS2L, BTG2, CES2, DENND1B, CYP46A1, ATP6V1G1, PCK2, TJP3, CEBPG, NEU1, FNBP1, CYP4B1, LPAR6, GADD45A, IKZF1,
ZFPM2, ARHGAP15, PLAC8, RTN2, ST6GALNAC2, TNFSF4, FOSB, SERTAD2, PGF, JUNB, FOSL2, SFXN3, TNNC1, TACC2, THBS2, SH3GLB2, TGFBI, PALLD, CCL5, LCP1, RAD51C, MAL, STXBP2, FXYD3, EMP1,
KLHL24, ST6GALNAC5, TICAM1, TACSTD2, KLRB1, PRSS8, FABP1, CD93, SERPINE1, RMND5A, SERPINB9, TBXA2R, ATF3, FGFR2, CD55, A2M, SERPINA3, TAX1BP3, DUOX2, CTH, PPP1R13B, YPEL5, DDIT3, DDIT4, ADGRF5,
PRSS3, PHACTR2, RAB25, CLDN4, CTNND1, CD200, HAMP, MYO1B, ZNF331, ANXA9, HACD1, CEMIP, CRABP2, ATXN1, ERBB3, CDA, GTPBP8, SFTPB, MICAL2, KLF11, LIPG, RIN3, BIN2, CHST1, ADCY7,
F3, AHCYL2, IER5, OPN3, PTPN3, USP13, ASAP2, ISG15, EXPH5, RAP1A, FYB1, BLNK, RGS10, OSER1, SPINK1, FZD6, RPS4Y1, CLIC3, NMRK1, S100A4, COL5A2, CDS1, CSTA, PSAT1, SYNGR3,
MRPL35, ITGAE, GATA6, ENTPD1, TGFA, VTCN1, PTGS1, DUOX1, ASPN, SLC25A46, FST, INPP5F, TIPARP, BAD, RC3H2, DES, SOCS2, S100P, MKNK1, GATA2, MYH14, ARG2, RAD23B, CCL20, EGFL6,
FILIP1L, COLEC12, IFRD1, CHMP3, NR4A2, SHTN1, CDH1, LAMA3, EMCN, EGF, BCAM, FRY, KLF4, HECA, ACTG2, HBEGF, NRGN, ECM1, SERPINB2, CEBPA, DUSP14, TUFT1, TBC1D1, MAOA, NMU,
S100A14, MBOAT7, EXT1, GPRC5A, REEP1, PTGS2, CLDN7, EFNA1, HOOK2, PCP4, RND1, CREB1, MGP, PTGER4, SLC35D2, CLDN3, IL1RN, PDLIM3, FEZ1, MBP, HMOX1
